Organism: Homo sapiens
Source: Enrichr library LINCS L1000 Chem Pert
Set type: genes differentially expressed after treatment with a drug or compound
Resource: https://clue.io/

Up-regulated or higher (82):
- DTL (denticleless E3 ubiquitin protein ligase adapter)
- AMT (aminomethyltransferase)
- STK10 (serine/threonine kinase 10)
- ERLIN1 (ER lipid raft associated 1)
- ARHGAP28 (Rho GTPase activating protein 28)
- GPR12 (G protein-coupled receptor 12)
- PROS1 (protein S)
- DLGAP1 (DLG associated protein 1)
- GPATCH8 (G-patch domain containing 8)
- APBB2 (amyloid beta precursor protein binding family B member 2)
- DLGAP4 (DLG associated protein 4)
- HLTF (helicase like transcription factor)
- SNCA (synuclein alpha)
- BBIP1 (BBSome interacting protein 1)
- SPATA6 (spermatogenesis associated 6)
- NAXD (NAD(P)HX dehydratase)
- ZNF148 (zinc finger protein 148)
- HLF (HLF transcription factor, PAR bZIP family member)
- CDK4 (cyclin dependent kinase 4)
- DIPK2B (divergent protein kinase domain 2B)
- CRISP3 (cysteine rich secretory protein 3)
- CEP76 (centrosomal protein 76)
- DNAJC9 (DnaJ heat shock protein family (Hsp40) member C9)
- COL1A1 (collagen type I alpha 1 chain)
- DSG2 (desmoglein 2)
- HUS1 (HUS1 checkpoint clamp component)
- TANK (TRAF family member associated NFKB activator)
- ASGR2 (asialoglycoprotein receptor 2)
- CYP2C9 (cytochrome P450 family 2 subfamily C member 9)
- CBFA2T2 (CBFA2/RUNX1 partner transcriptional co-repressor 2)
- CLCN7 (Cl-/H+ antiporter 7)
- ASPH (aspartate beta-hydroxylase)
- CIZ1 (CDKN1A interacting zinc finger protein 1)
- ADAM20 (ADAM metallopeptidase domain 20)
- CLPX (caseinolytic mitochondrial matrix peptidase chaperone subunit X)
- CFAP45 (cilia and flagella associated protein 45)
- PTGS1 (prostaglandin-endoperoxide synthase 1)
- CARMIL1 (capping protein regulator and myosin 1 linker 1)
- NOS3 (nitric oxide synthase 3)
- ABL1 (ABL proto-oncogene 1, non-receptor tyrosine kinase)
- CA12 (carbonic anhydrase 12)
- BMP15 (bone morphogenetic protein 15)
- CLDN7 (claudin 7)
- CENPM (centromere protein M)
- MYDGF (myeloid derived growth factor)
- ASS1 (argininosuccinate synthase 1)
- CDC20 (cell division cycle 20)
- ICAM1 (intercellular adhesion molecule 1)
- APOC4 (apolipoprotein C4)
- AMDHD2 (amidohydrolase domain containing 2)
- HSP90AA1 (heat shock protein 90 alpha family class A member 1)
- GMNN (geminin DNA replication inhibitor)
- DPYD (dihydropyrimidine dehydrogenase)
- BAX (BCL2 associated X, apoptosis regulator)
- ZC3H7B (zinc finger CCCH-type containing 7B)
- CD6 (CD6 molecule)
- BCAT1 (branched chain amino acid transaminase 1)
- CLTA (clathrin light chain A)
- IGFBP2 (insulin like growth factor binding protein 2)
- BATF (basic leucine zipper ATF-like transcription factor)
- IDH2 (isocitrate dehydrogenase (NADP(+)) 2)
- DR1 (down-regulator of transcription 1)
- CDHR1 (cadherin related family member 1)
- BRCA2 (BRCA2 DNA repair associated)
- HDLBP (high density lipoprotein binding protein)
- GUCY1B1 (guanylate cyclase 1 soluble subunit beta 1)
- EP400 (E1A binding protein p400)
- AMZ2 (archaelysin family metallopeptidase 2)
- CASP6 (caspase 6)
- CACYBP (calcyclin binding protein)
- GHR (growth hormone receptor)
- ADA (adenosine deaminase)
- PPP1R12B (protein phosphatase 1 regulatory subunit 12B)
- GUCY1B2 (guanylate cyclase 1 soluble subunit beta 2 (pseudogene))
- CR2 (complement C3d receptor 2)
- PTGER4 (prostaglandin E receptor 4)
- KDELR2 (KDEL endoplasmic reticulum protein retention receptor 2)
- CALM1 (calmodulin 1)
- NR0B1 (nuclear receptor subfamily 0 group B member 1)
- NOTCH1 (notch receptor 1)
- MSH6 (mutS homolog 6)
- CDK2 (cyclin dependent kinase 2)

Down-regulated or lower (57):
- ACAA2 (acetyl-CoA acyltransferase 2)
- AKAP13 (A-kinase anchoring protein 13)
- ALDH7A1 (aldehyde dehydrogenase 7 family member A1)
- ALOX5AP (arachidonate 5-lipoxygenase activating protein)
- ATXN2L (ataxin 2 like)
- BGN (biglycan)
- C1orf115 (chromosome 1 open reading frame 115)
- C1orf35 (chromosome 1 open reading frame 35)
- CACNA2D2 (calcium voltage-gated channel auxiliary subunit alpha2delta 2)
- CAND1 (cullin associated and neddylation dissociated 1)
- CAND2 (cullin associated and neddylation dissociated 2 (putative))
- CCND2 (cyclin D2)
- CDC42BPA (CDC42 binding protein kinase alpha)
- CENPN (centromere protein N)
- CLCA2 (chloride channel accessory 2)
- COMMD8 (COMM domain containing 8)
- COPS7B (COP9 signalosome subunit 7B)
- COPS8 (COP9 signalosome subunit 8)
- COPZ1 (coat protein complex I subunit zeta 1)
- CSK (C-terminal Src kinase)
- CUL4B (cullin 4B)
- CUL5 (cullin 5)
- CYP51A1 (cytochrome P450 family 51 subfamily A member 1)
- DKK3 (dickkopf Wnt signaling pathway inhibitor 3)
- DTNA (dystrobrevin alpha)
- EI24 (EI24 autophagy associated transmembrane protein)
- EIF2B3 (eukaryotic translation initiation factor 2B subunit gamma)
- FERMT2 (FERM domain containing kindlin 2)
- FOXF1 (forkhead box F1)
- GABBR1 (gamma-aminobutyric acid type B receptor subunit 1)
- GRM1 (glutamate metabotropic receptor 1)
- HAVCR1 (hepatitis A virus cellular receptor 1)
- HTR2C (5-hydroxytryptamine receptor 2C)
- HTR3A (5-hydroxytryptamine receptor 3A)
- IKBKB (inhibitor of nuclear factor kappa B kinase subunit beta)
- INHBE (inhibin subunit beta E)
- ITGB2 (integrin subunit beta 2)
- ITPR1 (inositol 1,4,5-trisphosphate receptor type 1)
- KDM3A (lysine demethylase 3A)
- LINC00472 (long independently transcribed non-coding RNA 472)
- LSM14A (LSM14A mRNA processing body assembly factor)
- MAB21L1 (mab-21 like 1)
- NPRL3 (NPR3 like, GATOR1 complex subunit)
- NRIP3 (nuclear receptor interacting protein 3)
- PDLIM4 (PDZ and LIM domain 4)
- PLIN3 (perilipin 3)
- PPP2R5D (protein phosphatase 2 regulatory subunit B'delta)
- PRAF2 (PRA1 domain family member 2)
- PSMD10 (proteasome 26S subunit, non-ATPase 10)
- PSORS1C2 (psoriasis susceptibility 1 candidate 2)
- SGCB (sarcoglycan beta)
- TATDN2 (TatD DNase domain containing 2)
- WASHC3 (WASH complex subunit 3)
- ZSCAN12 (zinc finger and SCAN domain containing 12)
- ZSCAN16 (zinc finger and SCAN domain containing 16)
- ZYX (zyxin)
- ZZEF1 (zinc finger ZZ-type and EF-hand domain containing 1)

Set: CPC007 A549 24H-ncgc00185837-02-10.0
